# Mouse Spinal Cord Motor Neuron Markers PMID19013282

Organism: Mus musculus
Source: Enrichr library HDSigDB Mouse 2021
Set type: gene signatures collected for Huntington's disease research
Resource: https://www.hdinhd.org/

Genes (488):
Acly, Acp1, Adam8, Adck2, Adgra1, Agtrap, Ajap1, Amhr2, Anapc15-ps, Anapc16, Ankrd12, Ankrd24, Ankrd29, Ankrd6, Anxa2, Anxa4, Ap2s1, Arhgap36, Arhgap42, Arhgap9, Arhgdig, Arl16, Armcx2, Armcx6, Arpc5l,
Asb1, Atad1, Atox1, Atp1a1, Atp6v1f, Atp8b3, Atpaf1, B4galt7, Bcas2, Bcl6, Bean1, Birc5, Bod1, Bola2, Bscl2, Bud31, C1ql2, Cacna2d1, Cacna2d3, Cadm3, Calca, Calhm5, Capn1, Capns1, Cartpt,
Cbr3, Cbx1, Ccdc122, Ccdc124, Ccdc159, Ccdc28a, Ccdc74a, Ccdc88c, Ccl17, Cd151, Cd40, Cd55, Cda, Cdadc1, Cdc34, Cdh22, Cdhr1, Cdipt, Cdk5r2, Cdpf1, Cebpzos, Cela1, Cend1, Cenpw, Cfi,
Cggbp1, Cgnl1, Chchd1, Chchd3, Chchd5, Chchd6, Chodl, Ciapin1, Cisd3, Cks1b, Cks2, Clmp, Clu, Clvs1, Cmc2, Cmss1, Coa3, Comtd1, Cox19, Cox20, Cpne8, Cpt1a, Crip2, Crtac1, Cst6,
Ct55, Cyb5r1, Cyb5r3, Cyp4x1, Ddt, Denr, Dffa, Dleu7, Dnah2, Dnajc2, Dnajc21, Dnajc5, Dnlz, Dpm1, Dynll2, E2f1, Ecel1, Edf1, Eef1akmt1, Egfl7, Egln3, Eif4ebp1, Elf5, Ell, Elob,
Elof1, Emc4, Entpd4, Esd, Fam229b, Fbxo2, Fbxw8, Fgf1, Fgf18, Fhod3, Filip1, Fkbp1a, Fkbp1b, Flt4, Fstl1, Fuca2, Fxyd7, Gba2, Gchfr, Gfra1, Glrx3, Glyat, Gna14, Gng13, Gng2,
Gng4, Gnmt, Gnpnat1, Gosr2, Gpr3, Gpx4, Grin3b, Grwd1, Gtf2h4, H2aj, H4c14, H4c2, H4c6, Hddc2, Hebp2, Higd1a, Hnrnpab, Hoatz, Hoxc5, Hpn, Hsbp1l1, Hsd17b2, Hspa12a, Hspa9, Hspb1,
Hspb6, Hspb8, Hspe1-rs1, Htatip2, Htr1d, Htra1, Idnk, Ifitm10, Igsf21, Il7, Immp2l, Inip, Irag1, Irx3, Isca1, Isca2, Isl1, Isl2, Isoc1, Itgb3bp, Itgb5, Itm2a, Itpr3, Itsn1, Jpt1,
Kcng1, Kcng4, Kcnj14, Kcnk3, Kcnmb4, Kif22, Kmt5b, Krtcap2, L3hypdh, Lamtor2, Layn, Lbhd2, Lcn2, Lcp1, Lgals1, Lgi3, Lhx4, Lrrc73, Lrrtm3, Lrrtm4, Lypd6, Lysmd4, Map1lc3b, Marchf11, Marchf3,
Masp1, Mctp1, Med10, Med8, Med9, Medag, Mest, Mfap3l, Mff, Mfsd1, Mien1, Mkks, Mlec, Mmp9, Mnx1, Mrpl12, Mrpl13, Mrpl28, Mrpl47, Mrpl52, Mrpl57, Mtfr1l, Mthfsd, Mxra7, Myadml2,
Mycbp, Naa30, Nbdy, Ncbp2, Ndufa7, Ndufab1, Ndufb1, Ndufb2, Ndufs4, Ndufv3, Nell2, Nfkbie, Ninj1, Nlk, Nme2, Nono, Nop10, Npdc1, Npr3, Nrg1, Nrip3, Nubp1, Nudt4, Nutf2, Nxph1,
Ociad2, Ogfod1, Ost4, Ostf1, P2rx6, P4htm, Pacrg, Pak6, Palmd, Pappa, Parp3, Pcbd1, Pcbd2, Pcdhb18, Pcmt1, Pctp, Pdzd11, Perp, Pet100, Pex5l, Pfdn1, Phtf2, Pigp, Pin1rt1, Pitx2,
Plpp1, Plxdc1, Pole3, Polr1d, Polr2l, Polr3g, Polr3k, Pomc, Pomgnt2, Pop5, Popdc3, Ppif, Ppm1f, Ppm1h, Ppm1j, Ppp1r12c, Ppp2r2d, Prdx4, Preb, Prelid1, Prph, Prss12, Ptrhd1, Pwwp3b, Rab3d,
Rab4b, Rabep2, Ralgps1, Rasgrf1, Rasl10a, Rbm11, Rcor3, Reep5, Rem2, Ret, Rfk, Rgs4, Rgs7bp, Rilp, Rnaseh2c, Rnf14, Romo1, Rpf2, Rpp21, Rprml, Rspo2, Rtbdn, S100a10, Saa2, Sapcd1,
Saxo2, Scamp1, Scpep1, Scx, Sdhaf3, Sdhaf4, Sec61g, Selenom, Sem1, Serinc4, Serp1, Sh3bgr, Sh3bgrl3, Shc2, Shh, Shld1, Sigmar1, Slc10a4, Slc18a3, Slc19a1, Slc25a1, Slc25a39, Slc29a4, Slc35b2, Slc35f3,
Slc41a2, Slc41a3, Slc45a4, Slc5a5, Slc5a7, Slc68a1, Slirp, Sln, Smdt1, Smim12, Sncg, Snhg10, Snrpd2, Snrpn, Spata24, Spp1, Sprn, Srd5a3, Srp14, Srxn1, Ss18l2, Stbd1, Stk32a, Stk38l, Stmn2,
Stt3b, Susd2, Sync, Syndig1l, Synj2bp, Syt2, Taf10, Taf4b, Tamm41, Tarbp2, Tbca, Tcea3, Tcerg1l, Tcta, Tedc2, Tesc, Tex261, Tff1, Thap1, Thrsp, Timcc, Timm10b, Timm13, Tlcd3b, Tlk2,
Tmem128, Tmem160, Tmem205, Tmem208, Tmem248, Tmem255a, Tmem256, Tmem41a, Tmem42, Tmem63c, Tmem74, Tmsb10, Tnfrsf12a, Tnfsf12, Tnfsf13, Tnip1, Tomm7, Tomt, Tpd52l1, Tpgs2, Tppp3, Trappc1, Trip10, Trpv2, Tsacc,
Tspan13, Tspan18, Tspan33, Ttc39a, Ttc9b, Ttpal, Ttr, Tuba8, Tubb6, Txnrd1, Txnrd2, Ube2a, Ube2w, Ubl4a, Ubl5, Ucn, Ufm1, Ufsp1, Uhmk1, Uqcc2, Usp50, Uts2, Vamp1, Vcpkmt, Vdr,
Vps11, Vps51, Vwa7, Vwc2, Wdr90, Wfs1, Wnk4, Wnt9a, Ykt6, Zbtb46, Znrd2, Zswim7, Zwint

Study: PMID:19013282
